Gene set: CPC006 HCC515 24H-ag14361-25.0
Species: Homo sapiens
Database: Enrichr library LINCS L1000 Chem Pert
Set type: genes differentially expressed after treatment with a drug or compound
Resource: https://clue.io/

Up-regulated or higher (7):
AKT1, ALOX5AP, ATXN1, DCAF11, DDB1, FGFR2, TNFRSF21

Down-regulated or lower (19):
PATJ DUSP4 CEP135 NQO2 CMPK1 ATP6V0A1 ADRA1A CACNB2 CD79B CPNE3 DHRS12 BCAR3 ZNF83 RETREG2 ITFG2 NTRK2 ABHD2 CCL18 IFI44L
